Gene list: CPC007 A549 6H-BRD-K57016430-10.0
Species: Homo sapiens
Database: Enrichr library LINCS L1000 Chem Pert
Set type: genes differentially expressed after treatment with a drug or compound
Resource: https://clue.io/

Up-regulated or higher (26):
ABCB6, ALDH3B1, ARPC4, CCNC, CDC6, CENPE, CTSE, DDX17, GGA2, GJB3, HES1, HNRNPA3, HYOU1, IFT81, ITGA2B, JUN, KCNK15, NPHP4, NR0B1, NTRK3, OLFML2B, PGAM1, PRAF2, PTMA, TAX1BP1,
ZNF821

Down-regulated or lower (40):
AASS ABCC8 ACBD3 ADCK2 AGL AGPAT4 AGRN ALOX5AP ALPL AMPD2 ANXA11 APBB2 APOA1 APOOL BNC2 CALCB CCDC40 COG7 COX7B DKK3 DLX2 DRAM1 EIF2B3 ERLIN1 FXYD7
GBE1 HADHA HSPA13 ICOS IGFBP1 ITGB2 JPT2 LAMB4 LAMP5 NFKBIE NOP16 NSD2 SASH3 SGCB VPS26C
